Organism: Homo sapiens
Source: Harmonizome dataset Tahoe Therapeutics Tahoe 100M Perturbation Atlas
Set type: drug perturbation
Association: gene-drug perturbation associations by differential expression of gene following drug perturbation
Measurement: gene expression by RNA-seq

Increased expression (100):
LMO7, CYP3A5, DNAJC15, INTS6, MYO1E, ANXA2, AKAP13, EXT1, FOS, EGR1, SMAD3, EZR, RNF213, MACC1, EFNB2, TJP1, ZSWIM6, EPS8, LRCH1, VCL, ERN1, CATSPERB, RIGI, FNDC3B, SPAG9,
SPTBN1, KYNU, BAIAP2L1, HMGCS1, SQSTM1, ELOF1, MX2, RSAD2, TSHZ2, NFAT5, VMP1, RAB7A, ETV6, DUSP10, ITGA2, USP53, FZR1, LIPH, CXCL8, IFIT2, CEMIP, MCTP1, ALCAM, UBAP2, DIP2B,
ARIH1, ABTB2, SHB, AREG, NABP1, PHACTR4, DNAJC3, MCU, DPP4, RFFL, PRKCA, FOSB, GAREM1, MORF4L2, BLZF1, LIMA1, TRIM2, TNNC1, CTNNB1, SLC2A1, CYSTM1, SIK3, B2M, PDLIM5, TNFRSF21,
SERPINB1, ANXA1, HIVEP2, TMC5, TM4SF19, ARHGAP26, CRIM1, C3orf52, MYO5B, OXSR1, HCN1, SLK, TUT7, PDIA3, SAMD9, SEC24A, APOL1, DIAPH1, LOC102724023, ZBTB43, TSC22D2, CTNNA1, ARHGEF38, GULP1, POF1B

Decreased expression (100):
TPT1, ZMYND8, PTMA, RPS6, FTL, HLA-B, RPL35A, HSPA5, TXNRD1, CHST11, PATJ, PARP4, RPLP1, BTBD9, TMSB10, RUNX1, RNF43, SNTB1, NDRG1, PAN3, LYZ, AGAP1, RHOBTB3, EIF1, LCN2,
PHF3, H1-0, RPL34, IGFBP3, HLA-C, ZMYM2, RPS8, PTGR1, RPL23, GNAS, ZDHHC20, GAPDH, DDX17, MPHOSPH8, TRIO, RPLP0, B4GALT5, UBR2, GFPT1, CD46, CANX, RPS3, RPL12, EPCAM, RPL7L1,
SBF2, RPS12, RPS13, HSP90B1, NCOR1, RPS24, KLHL24, PRRC2B, PTP4A1, SCAF11, TOP2A, S100A6, XAF1, KPNB1, FTH1, DIAPH3, RBM39, NCKAP5, AOPEP, UBAC2, RAD51B, ELF3, RPL31, AHNAK, RPS29,
ARFGEF2, BRCA2, RPS11, RPL19, MUC20, RPL38, POLR2A, ELF2, NPEPPS, RPS16, RPL37A, PCED1B, TMEM51, TNRC6B, SPATA13, TMEM62, TAS2R14, EEF2, BICRAL, FOXP1, IGF1R, CLYBL, RPL9, PCCA, ITFG1

Set: Vinblastine (sulfate)_COLO 205
Vinblastine (sulfate) perturbation in COLO 205 cell line (Tahoe Therapeutics)
